Organism: Homo sapiens
Source: Enrichr library LINCS L1000 Chem Pert
Set type: genes differentially expressed after treatment with a drug or compound
Resource: https://clue.io/

Up-regulated or higher (128):
ACAA2 ACTL7A ADCY9 ADGRG1 ADH5 ADRA1A ADRA2A ADRA2B AGO2 ANXA7 APOBEC3B ARFIP1 ARIH1 ATG3 ATXN10 BMP3 BTBD2 BTF3P11 BUB1 C11orf71 C1QA C1QB CACNB1 CACNG4 CAPRIN1
CCDC30 CCDC7 CCKBR CDKN2A CLIP1 CLSTN3 COPZ2 CPSF4 CSF2RA CXCR5 CYP1A2 CYP51A1 DAPK1 DBP DMWD DNAAF11 DNAJA2 DPF2 DYNC1LI2 EDA2R EPS8 EPS8L1 FBXO9 GFPT2 GMFB
GNAT1 HAUS5 HNF4A HTT HYAL4 ICAM2 IDH3A IFNA2 IFT81 IL12A IL16 INF2 INTS9 IQSEC3 ITCH ITPR1 KRT4 LAP3 LGI1 LOXL2 MAPKBP1 MTMR1 MYCBP2 NOX1 NPBWR2
NPEPL1 NQO2 NR0B2 NRF1 NRP2 NSDHL NUDT7 OR10J1 P2RY14 P2RY2 PCLAF PDE4DIP PEX1 PKLR PLXNA1 PMP22 PPP1CA PPP1R14B PPP2R5D RAB5A RAP2A RBCK1 RBPMS REEP4 RENBP
RFPL2 RFX1 RIPOR1 RPA1 RPL18 RREB1 SGF29 SLC3A2 SMYD3 SPATA6 STUM SYT11 TBC1D1 TCF12 TCTN1 TFPI TGFBR2 TMEM132A TMEM161A TRIM13 TXNRD1 URI1 WASHC3 WIPF2 WNT7A
WSB1 WSB2 YME1L1

Down-regulated or lower (102):
PSME2 XBP1 HLA-DMA GAPVD1 ATP6V1D CARMIL1 EIF4EBP1 CALU GNAI3 ASB1 BABAM2 SH3BP5 RFNG NOX4 DAXX CD36 ASXL2 CD81 GAPDH EGFR SOX4 H2BC8 MVB12B ACTL8 NRIP1
DRAP1 COL10A1 AKT3 HSD17B12 CASP10 EPB41L1 B3GALT1 TRAPPC6A BNC2 CA14 ARFGAP1 GAS2 ATXN7L1 RASGRP2 NOSIP IDH2 GP2 NR3C1 F11R NQO1 RPN1 LYRM1 CCHCR1 CCDC40 DHRS12
HDLBP ITIH4 CREM AP1M2 ADAMTS7 FDFT1 ARL3 FUBP1 ALDH3A2 BCAT1 ARHGAP25 GPRASP3 AKR1C1 PROS1 SPR ACYP2 CLEC4M ESS2 NENF BIN1 EPHB1 CHRNA4 ANKRA2 SLC37A4 ZNF862
CD33 ACSBG1 DPYD TCERG1 EHD3 CYTL1 TFAP2A CCDC33 BTC TAOK2 ADCK2 CREB1 DIAPH1 PXN CIZ1 APOOL SLC25A16 PIGB CMAS ARID1A GPR161 CACYBP ARHGAP35 BHLHE40 CPNE6
CRB1 ATP9A

Gene set: CPC004 HCC515 24H-donepezil hydrochloride-10.0
